# Prmt5 Diffuse Large Dlbcl GSE115136 1

Organism: Homo sapiens
Source: Enrichr library RNAseq Automatic GEO Signatures Human
Set type: genes differentially expressed between conditions of a GEO RNA-seq study

Up-regulated or higher (250):
ABHD6, ABRAXAS1, ACO2, ACP3, ADAM19, AHR, AHRR, ALDH1B1, ALDH1L1, ANXA2, ANXA6, ARHGAP25, ARL4C, ARPC5, ATF3, ATP13A3, ATP2B1, BAIAP2, BCAR3, BZW1P2, C1orf21, C7orf33, CADM4, CAPN2, CARS1,
CBR1, CCND2, CD36, CD68, CD83, CDK5R1, CDKN1A, CDS1, CDYL2, CELF2, CFLAR, CHML, CKAP4, CLYBL, CNDP2, CNN2, CNOT3, COL5A1, COLGALT2, CORO1C, CPEB4, CPM, CREB3L1, CRYBG3, CSTB,
CT45A1, CT45A10, CTTNBP2, CYB5R4, CYTIP, DCLK2, DDX3Y, DECR2, DEF8, DPP4, DST, DUSP5, ECE1, EHD4, EIF1AY, ELL, ELOVL5, EMILIN2, ENGASE, ETS2, FARP2, FCRL3, FGD2, FGD6, FHAD1,
FRMD4A, FTL, FUT8, GABARAPL1, GAPT, GATA6, GJA1, GNAI2, GNAQ, GOLM1, GPAT3, GPR15, GPRC5B, GRHPR, GRK3, GTSF1, GYS1, HDLBP, HHEX, HIF1A, HOMER2P1, HOOK1, HTATIP2, IDS, IGF2R,
IGHG2, IGHG4, IGKV2-24, IGKV2D-24, IGLC2, IL21R, IL32, IP6K1, IRF4, ITGA4, ITGAX, ITM2B, ITM2C, IVNS1ABP, JAK2, JPH1, JSRP1, KCNC3, KCNS3, KDM5D, KIAA1217, KLHL13, LAMC1, LDLRAD4, LILRB1,
LILRB4, LMNB2, LMO2, LRP10, LYN, LYRM7, MAGEA9B, MAGEB1, MAN2B1, MAP3K14, MAP4K4, MAPKAPK3, MARCHF1, MARK1, MB21D2, MBOAT1, MGST1, MPEG1, MSL3B, MTND4P12, MYO1G, NEIL2, NIN, NOMO1, NQO1,
NRIP1, NRROS, OAZ1, OPA1, OXCT1, PADI2, PARM1, PAX9, PIGS, PIK3R5, PLD4, PNMA6A, PPM1H, PPP1R16B, PPP6R1, PRAME, PREX1, PTGDR, PTPN1, PTPN6, PYGO1, RAB3GAP2, RAC3, RAD23A, RASGEF1A,
RASSF2, RB1, RGS18, RIOX2, RP11-330H6.5, RP5-862P8.2, RPL36, RPL38P4, RPS2P5, RPS6KB2, RRBP1, RUNX1, S1PR1, SELL, SEMA7A, SERPINB1, SERPINB9, SFN, SGTA, SH2D2A, SH3RF1, SHROOM2, SIGLEC6, SLAMF7, SLC16A9,
SLC1A1, SLC25A30, SLC25A6, SLC2A5, SLC41A1, SLC43A2, SMARCA2, SNX18, SOCS3, SPIN3, STAMBPL1, STAT3, STEAP1, SUB1, SULF2, SYNGR2, TASOR, TCL1B, TFEC, TFRC, TGFBR2, THAP4, THOP1, TIAM1, TIMM13,
TLE1, TLE5, TMEM170B, TNFAIP8, TP53I11, TP73, TRIM44, TRPM4, TRPS1, TUBB6, TWF2, TYMP, UQCR11, VAV1, VSNL1, WSB2, XPO5, YBX3, YOD1, ZBTB32, ZEB2, ZFY, ZIC2, ZNF264, ZNF473

Down-regulated or lower (250):
BMF ACTG2 ZNF718 ZFP36L2 ZIK1 LSM8 OVOS2P RRAS2 AKAP5 CCDC136 SESN3 MTAP ZNF232 ATP5IF1 MAPK13 SSC5D PRDX2 FLYWCH2 STIM2 EPB41L2 IKZF3 VPS4B ZNF708 TBL1XR1 AUTS2
CD52 EEIG1 CYP4V2 ADAMDEC1 ZNF606 CERS6 CARMIL2 KLHL6 PEF1 MACC1 SLC7A3 E2F1 ADA TRBC2 GMFG NCF1B CERK ZNF615 ZNF443 ETV6 BIVM ZFP28 CSTA MYH11 ZNF222
ALDH2 NLRP4 WNK2 SH3TC1 ZNF354A CPZ SCD5 WDR54 ZNF432 APBB1IP MKNK2 ZNF215 ITGAE TMEM154 ZC4H2 LFNG LGALS8 HDAC9 CCNG2 CBX2 THYN1 S100A4 SULT1A1 STMN1 CSRNP3
CNR2 RASAL1 RGS10 LXN VPREB3 ZNF813 ZNF347 MOB3A ZNF350 NFE2L3 SNX22 SASH3 BNIP3 MARCKSL1 CDKN2A IRX5 SNRPN CAMK4 NXPH4 IGHG3 ABAT ADGRB2 NRARP DAZL PLEKHA2
PNRC2 ZNF589 UBE2E2 PHF21B CCDC28B BCL2 BIN3 GRAP LMO3 PLPP5 DDIT4 ZNF738 MEX3C ALDH5A1 THOC7 PMAIP1 RLF PDE9A CD27 REC8 AC240274.1 HMGN5 H1-2 PRIMPOL TMEM39B
ATP6V0E2 LMO7 IGKV4-1 PITPNM2 IGLC1 S100A13 ABHD3 SRSF10 TEX9 SOX11 ZNF845 WBP1 FBXO25 MZB1 WIPF1 S100PBP ZNF799 RBMS2 ZNF595 NDUFS5 CCDC90B SH2B2 H3-3A P3H2 DGKA
CBFA2T2 ERAP2 NCF1 ZNF542P SMAD9 ZNF816 ECHS1 FAM149A NLRP11 CYP39A1 SVIP NLRP7 ROBO2 PCDH9 TNFRSF17 HERPUD1 MGST3 SUSD3 HAUS1 NSG1 S100A16 MT-ND6 IL17RB ZP3 IFNLR1
WEE1 ZNF518B PRSS21 GPM6B ZNF600 SALL3 ZNF675 H2AZ2 ZNF680 SEPTIN1 VOPP1 TRIM31 NUDT10 PTPN3 BPHL TFDP2 MPV17 TIGD2 SYNE2 RP11-619A10.1 SATB2 PDIA2 DNAJC19 NEIL1 SLC25A37
CDKN2C IVD OSBPL10 THNSL1 NCF1C MTA3 POU2AF1 KLF15 COBLL1 DOCK10 ZNF273 KDSR ENO2 ITGB3BP OGG1 E2F2 MYB SEC11C CPXM1 RELCH ATOSA SKIL FAM78A ANKRD36BP2 BNIP3P6
CYS1 POU5F1 CD38 ICAM2 SLC9A7 CCDC191 CTBP2 PLCL2 HILPDA FANCL EXO5 RSRP1 RCSD1 ADM HOXA7 RP11-382A20.3 FADS3 GTF2IP1 KIFBP SSBP2 MT-ATP6 SLCO3A1 SP140 DCAKD ZNF823

Study: GSE115136
